alprenolol-3188
Homo sapiens, Harmonizome dataset CMAP Signatures of Differentially Expressed Genes for Small Molecules

Set type: small molecule perturbation
Association: gene-small molecule associations by differential expression of gene following small molecule perturbation
Measurement: gene expression by microarray

Increased expression (98):
- SLCO1C1 (solute carrier organic anion transporter family member 1C1)
- SNTA1 (syntrophin alpha 1)
- RUNX1 (RUNX family transcription factor 1)
- RPL35A (ribosomal protein L35a)
- ING2 (inhibitor of growth family member 2)
- HABP2 (hyaluronan binding protein 2)
- TDRKH (tudor and KH domain containing)
- ZNF668 (zinc finger protein 668)
- CIZ1 (CDKN1A interacting zinc finger protein 1)
- PSD4 (pleckstrin and Sec7 domain containing 4)
- MCTP1 (multiple C2 and transmembrane domain containing 1)
- KIAA0040 (KIAA0040)
- ASB1 (ankyrin repeat and SOCS box containing 1)
- NOX3 (NADPH oxidase 3)
- RPS4Y1 (ribosomal protein S4 Y-linked 1)
- MYCNOS (MYCN opposite strand)
- PIDD1 (p53-induced death domain protein 1)
- LAMP1 (lysosome associated membrane protein 1)
- A1CF (APOBEC1 complementation factor)
- MOGAT2 (monoacylglycerol O-acyltransferase 2)
- CPED1 (cadherin like and PC-esterase domain containing 1)
- PLAC4 (placenta associated 4)
- PHF1 (PHD finger protein 1)
- CLCN7 (Cl-/H+ antiporter 7)
- CALB1 (calbindin 1)
- CD1A (CD1a molecule)
- MIER2 (MIER family member 2)
- PRSS16 (serine protease 16)
- GDPD5 (glycerophosphodiester phosphodiesterase domain containing 5)
- MMP17 (matrix metallopeptidase 17)
- CRYGD (crystallin gamma D)
- PHOX2A (paired like homeobox 2A)
- SETD1A (SET domain containing 1A, histone lysine methyltransferase)
- ACKR5 (atypical chemokine receptor 5)
- MED31 (mediator complex subunit 31)
- RASAL2 (RAS protein activator like 2)
- SLC11A1 (solute carrier family 11 member 1)
- RYR2 (ryanodine receptor 2)
- ARSD (arylsulfatase D)
- N4BP2L1 (NEDD4 binding protein 2 like 1)
- GJB3 (gap junction protein beta 3)
- THY1 (Thy-1 cell surface antigen)
- INKA2 (inka box actin regulator 2)
- FH (fumarate hydratase)
- POU1F1 (POU class 1 homeobox 1)
- PCDH11Y (protocadherin 11 Y-linked)
- GZMK (granzyme K)
- OPLAH (5-oxoprolinase, ATP-hydrolysing)
- HAMP (hepcidin antimicrobial peptide)
- ZNF750 (zinc finger protein 750)
- MRPL41 (mitochondrial ribosomal protein L41)
- CTIF (cap binding complex dependent translation initiation factor)
- SOX15 (SRY-box transcription factor 15)
- GYPB (glycophorin B (MNS blood group))
- DLX4 (distal-less homeobox 4)
- SEC24A (SEC24 homolog A, COPII component)
- GNRHR (gonadotropin releasing hormone receptor)
- IRF2BP1 (interferon regulatory factor 2 binding protein 1)
- OR2F1 (olfactory receptor family 2 subfamily F member 1)
- MAP4 (microtubule associated protein 4)
- STK24 (serine/threonine kinase 24)
- PAPPA2 (pappalysin 2)
- SRSF5 (serine and arginine rich splicing factor 5)
- GPSM3 (G protein signaling modulator 3)
- MUC5AC (mucin 5AC, oligomeric mucus/gel-forming)
- SLC1A2 (solute carrier family 1 member 2)
- LCAT (lecithin-cholesterol acyltransferase)
- PCSK6 (proprotein convertase subtilisin/kexin type 6)
- PIK3CD (phosphatidylinositol-4,5-bisphosphate 3-kinase catalytic subunit delta)
- STOM (stomatin)
- MYOZ1 (myozenin 1)
- KCNMA1 (potassium calcium-activated channel subfamily M alpha 1)
- CEP250 (centrosomal protein 250)
- MRC2 (mannose receptor C-type 2)
- HAP1 (huntingtin associated protein 1)
- CDC42EP1 (CDC42 effector protein 1)
- TTC39A (tetratricopeptide repeat domain 39A)
- AMPD3 (adenosine monophosphate deaminase 3)
- LPAR1 (lysophosphatidic acid receptor 1)
- RAB6B (RAB6B, member RAS oncogene family)
- LLGL1 (LLGL scribble cell polarity complex component 1)
- OTOR (otoraplin)
- CYP4B1 (cytochrome P450 family 4 subfamily B member 1)
- CCL22 (C-C motif chemokine ligand 22)
- BTF3P11 (basic transcription factor 3 pseudogene 11)
- NEDD4L (NEDD4 like E3 ubiquitin protein ligase)
- KCNN1 (potassium calcium-activated channel subfamily N member 1)
- CDK18 (cyclin dependent kinase 18)
- CEMIP (cell migration inducing hyaluronidase 1)
- MEGF6 (multiple EGF like domains 6)
- DUOX2 (dual oxidase 2)
- FGF12 (fibroblast growth factor 12)
- JAK2 (Janus kinase 2)
- COX6A2 (cytochrome c oxidase subunit 6A2)
- GGT1 (gamma-glutamyltransferase 1)
- MIA3 (MIA SH3 domain ER export factor 3)
- PLCD1 (phospholipase C delta 1)
- TENM1 (teneurin transmembrane protein 1)

Decreased expression (98):
- EXOC6B (exocyst complex component 6B)
- INCENP (inner centromere protein)
- HOXC5 (homeobox C5)
- ZNF586 (zinc finger protein 586)
- GAMT (guanidinoacetate N-methyltransferase)
- TWF2 (twinfilin actin binding protein 2)
- ENO3 (enolase 3)
- ABCC2 (ATP binding cassette subfamily C member 2)
- BAX (BCL2 associated X, apoptosis regulator)
- ADM (adrenomedullin)
- H2AC16 (H2A clustered histone 16)
- RASAL1 (RAS protein activator like 1)
- HOXC8 (homeobox C8)
- PPP2R3B (protein phosphatase 2 regulatory subunit B''beta)
- PRR4 (proline rich 4)
- SOCS7 (suppressor of cytokine signaling 7)
- H2AC13 (H2A clustered histone 13)
- ASH1L (ASH1 like histone lysine methyltransferase)
- TRAIP (TRAF interacting protein)
- FOXN2 (forkhead box N2)
- H2AC14 (H2A clustered histone 14)
- GABRA2 (gamma-aminobutyric acid type A receptor subunit alpha2)
- AFAP1 (actin filament associated protein 1)
- USB1 (U6 snRNA biogenesis phosphodiesterase 1)
- HSD17B14 (hydroxysteroid 17-beta dehydrogenase 14)
- MAP9 (microtubule associated protein 9)
- EMSY (EMSY transcriptional repressor, BRCA2 interacting)
- EDAR (ectodysplasin A receptor)
- TSC22D4 (TSC22 domain family member 4)
- A4GALT (alpha 1,4-galactosyltransferase (P1PK blood group))
- MUC3A (mucin 3A, cell surface associated)
- RANGRF (RAN guanine nucleotide release factor)
- VASH2 (vasohibin 2)
- DSCAM (DS cell adhesion molecule)
- ZNF428 (zinc finger protein 428)
- HP1BP3 (heterochromatin protein 1 binding protein 3)
- IFT140 (intraflagellar transport 140)
- OVGP1 (oviductal glycoprotein 1)
- ABHD17B (abhydrolase domain containing 17B, depalmitoylase)
- GDAP1 (ganglioside induced differentiation associated protein 1)
- LLPH (LLP homolog, long-term synaptic facilitation factor)
- DCAF13 (DDB1 and CUL4 associated factor 13)
- LYZ (lysozyme)
- SIRT6 (sirtuin 6)
- ATAD5 (ATPase family AAA domain containing 5)
- RAC3 (Rac family small GTPase 3)
- LCP1 (lymphocyte cytosolic protein 1)
- GTF2I (general transcription factor IIi)
- KLK5 (kallikrein related peptidase 5)
- NOCT (nocturnin)
- MDM4 (MDM4 regulator of p53)
- MCOLN3 (mucolipin TRP cation channel 3)
- EMID1 (EMI domain containing 1)
- HERC6 (HECT and RLD domain containing E3 ubiquitin protein ligase family member 6)
- PHC1 (polyhomeotic homolog 1)
- NLRX1 (NLR family member X1)
- ZNF770 (zinc finger protein 770)
- FRS2 (fibroblast growth factor receptor substrate 2)
- H1-3 (H1.3 linker histone, cluster member)
- VEGFB (vascular endothelial growth factor B)
- CRYGC (crystallin gamma C)
- MTERF4 (mitochondrial transcription termination factor 4)
- MAPK8IP1 (mitogen-activated protein kinase 8 interacting protein 1)
- CAMKV (CaM kinase like vesicle associated)
- GMEB1 (glucocorticoid modulatory element binding protein 1)
- IRAK4 (interleukin 1 receptor associated kinase 4)
- CIDEB (cell death inducing DFFA like effector b)
- EPB41L5 (erythrocyte membrane protein band 4.1 like 5)
- GTF2A1 (general transcription factor IIA subunit 1)
- WDR91 (WD repeat domain 91)
- TUBA3C (tubulin alpha 3c)
- CCNK (cyclin K)
- ALS2CL (ALS2 C-terminal like)
- IDI2-AS1 (IDI2 antisense RNA 1)
- RASL11B (RAS like family 11 member B)
- C22orf46P (chromosome 22 open reading frame 46, pseudogene)
- PARP12 (poly(ADP-ribose) polymerase family member 12)
- ZNF134 (zinc finger protein 134)
- MTNAP1 (mitochondrial nucleoid associated protein 1)
- TESC (tescalcin)
- VASH1 (vasohibin 1)
- LDHB (lactate dehydrogenase B)
- H1-2 (H1.2 linker histone, cluster member)
- ARHGEF6 (Rac/Cdc42 guanine nucleotide exchange factor 6)
- H1-5 (H1.5 linker histone, cluster member)
- CLCN6 (Cl-/H+ antiporter 6)
- ZCWPW1 (zinc finger CW-type and PWWP domain containing 1)
- PDK1 (pyruvate dehydrogenase kinase 1)
- RNF122 (ring finger protein 122)
- GABPA (GA binding protein transcription factor subunit alpha)
- FLT4 (fms related receptor tyrosine kinase 4)
- SRGN (serglycin)
- ZNF227 (zinc finger protein 227)
- MPO (myeloperoxidase)
- CWF19L1 (CWF19 like cell cycle control factor 1)
- ADPRM (ADP-ribose/CDP-alcohol diphosphatase, manganese dependent)
- RPL10L (ribosomal protein L10 like)
- MACF1 (microtubule actin crosslinking factor 1)
